A549 BMS-754807 10NM 24H
Homo sapiens, Enrichr library Sciplex Drug Perturbation Signatures 2025

Set type: genes differentially expressed after treatment with a drug or compound
Resource: https://jaspar.elixir.no/

Up-regulated or higher (500):
ZNF146 DARS2 WASL MGAT4A ARID2 RPS19 GAPDH CCDC138 TMEM106B DIAPH3 JUND SANBR CENPE USP13 SIMC1 RORA UBB ITFG1 KRT7 PDE1C EXOC6B CPSF4 PYGB LIN52 IFT172
LRP10 SOS1 AP1S3 PHF20 NKTR ADAR DEK H1-3 KRT18 BMP4 TSC2 CSPP1 PARD3B COA1 WDR33 MRTFA FRYL MYO1E DMWD AAK1 S100A6 MON2 RPL15 PAWR SLF2
DTNB PACSIN2 TMEM135 TIMM50 PAPPA THOC2 CENPO LSM3 BCAR3 ABR CHEK2 RPS21 APPL2 PTBP3 AMIGO2 ATP5F1B ARHGDIA IGF1R UBA2 PTPRM DGKH DCBLD2 WWOX SIPA1L1 NR3C1
PACS2 DSCAM DBNL DST NAA20 ANXA1 TXN2 MSI2 HUWE1 REX1BD UBL4A RABGAP1L MED25 PRR11 HNRNPR TSLIG1 ZFP36L1 FBXO16 RPL12 SKP1 TM2D1 TK1 RPAIN HDGF PIBF1
TCF7L2 RSPO3 WDR70 CEP128 RPL35 PRRC2C SERPINE1 NDUFB2 CCDC47 UGP2 TMSB10 RANBP2 AKAP12 ROCK2 YAP1 VPS72 GALNT1 GRB2 ZNF510 KIAA0319 PRKDC TEAD1 ERCC6L PCM1 MYEOV
GNG12 TMED5 STRN SRSF10 PPP2CA EDN1 KRT81 ECT2 ITGB5 DEPDC1B KIAA0586 UQCC1 NMT1 PRRC2B ACTN4 RBBP7 AGTPBP1 ATP2A2 TNKS DUSP16 STK32B ZNF346 ETV6 HNRNPK ATG10
NUMB CALM2 NQO1 MYLK LGALS3BP MAP3K9 LARGE1 GPS1 ZNF254 RBFOX3 SPPL3 ZMYM4 ASPM AKR1C1 THSD4 HECTD4 COL5A2 PCBD2 BASP1 TFPI2 BLVRB MCFD2 WNK1 MORF4L2 LMBR1
RPS23 FMNL1 AUH BSG MIS18BP1 USP33 MAP7 FAF1 PHF14 CENPK MAP2K4 CCDC57 GPR135 ZC3H12C CUX1 KIRREL3 PCDHB16 KTN1 BTBD10 KIF18B SUMO2 MACF1 MAP3K5 PTGS2 LIMCH1
GALNT14 UNKL SNAP25 AMMECR1 H1-10 TPD52 BICRAL FBXO34 TXNRD1 STIM1 DNMT1 GXYLT1 HMMR CDHR3 MAML3 LCORL RNF168 CAPN2 MCM6 TUBD1 PTMS PRKCI PDXK CLTA R3HDM1
SEC61A1 MYO9A MKI67 ACBD6 ERC2 AKR1C2 PKM IQGAP1 MTCL2 COX8A ITGB1 STK38 GNAS SMARCA4 PPP2CB ALDH1A1 MUSK DHX29 GDI2 TBC1D4 MICU1 OSGIN2 HSPBP1 SH3D19 TMPRSS4
NFIA AKAP9 UBTF PAFAH1B1 ALCAM NPLOC4 PSMD1 PHGDH AFF4 ATAD2 CCND1 NUDT19 ACTG1 HJURP NIN VPS53 MAP3K1 SAMM50 SERP1 VARS1 EREG CMIP DOP1B POLR2L DZIP1
VOPP1 ARHGAP35 PPM1B SLC38A10 UBE2G2 CCND3 LMNB2 DYNC1LI2 SLC20A2 SYNRG RPL37A MYO5C WDR45 AKR1C3 TAF3 TNPO1 CEBPZ NCAPD2 PCNA DNAJC12 INVS PLCH1 MYADM CEP170 TTC7A
RCOR1 ASF1B YARS1 DNMBP MTUS1 GCLC CYP24A1 RILPL1 NCOR1 KANSL1 CNNM2 P4HB BRD4 TSG101 APPBP2 CPNE4 PCLO ST8SIA4 PPP1R12A JADE2 PTTG1IP CIAO1 FNBP1 GLDC ATP6AP1
ERGIC1 KRT8 QTMAN CDC25C SMG1 ARHGAP42 GLCE KIF22 EIF2AK1 NLN EXOSC1 FAAP24 TNS3 NEDD4L UBR4 PSMC3 PRKCE PSMB6 RRBP1 HRNR TTC28 CEP192 SMARCC1 BZW2 RTN4
SLIT3 ZRANB3 SQLE METTL15 NRG2 CREB1 MPG POLR1A SOCS6 PLEC NOMO1 KANK1 RAB18 HNRNPA2B1 ALDH3A1 MYL6 MPHOSPH9 ATXN7L1 TAF15 MOSMO GPC6 CCT3 HELB MCU ARMC1
NCS1 JUP ACAP2 GTF2F1 RNF111 MYOF MRPS11 BRCA2 TXNL4A SLC41A2 ZKSCAN1 LRRFIP1 PHB1 SPTBN1 AP3D1 ACACA SARAF CTPS1 FARS2 HTATIP2 ATRAID AKR1A1 TUFM USP40 EPB41
R3HDM2 MTDH TGIF1 AHNAK2 BPTF PTMA ATAD5 MLLT10 MAGI3 SETD2 RGS17 NSD1 DCAF7 PTPRJ IQCE TMEM143 AREG PPP1R12B UBE2D2 NRIP1 IGSF11 RPL4 NUAK1 VPS51 CSGALNACT1
EMC10 HPRT1 STIL NEBL TMED4 SMG5 USP32 MYH9 DYNC1H1 LNX1 AFG2A EEF1D ARGLU1 MAP1B SCFD2 PATL1 CENPF SCARB2 NEDD9 ANXA2 RPS29 NUP62 METAP2 S100A10 RFX3
ARL4C PCNT PLS1 S100A4 POLR3H PRDX1 CADM1 RPSA OPA3 RAD23A DOCK5 NUP210 SCARB1 SLC35F3 KLHL42 GSR KIF15 GLIS3 RMP64 NONO RNF121 ANO6 HADHA PA2G4 GDE1
NPAS2 SLC11A2 FAT1 ATRX PTPN14 TRIM26 DSPP CLPTM1 NUDCD1 RBMS1 FLNA HNRNPA1 TAX1BP1 RBFOX2 CUL1 FARP1 OTUD5 PRNP ITPA CHD1L ERC1 KDM3B WDR11 NFIB CEP55

Down-regulated or lower (499):
ARHGEF28, KPNA1, FILIP1, ANKRD17, DICER1, HSPB1, ABCC1, CCAR1, HOMER2, CP, SLC23A1, HERC2, RSF1, RRP1B, BICDL1, FOXP1, GFPT1, SMAD5, TAF1, SQSTM1, SLC25A21, MGST1, MCPH1, ARPC2, PTEN,
ABL1, IRF3, PLAUR, JMJD1C, ZNF704, CSNK2A2, SPNS1, FAM107B, NSMCE2, CNNM1, HIF1A, ATXN3, NEDD4, HIP1, PDE8A, SLTM, CDK8, RFWD3, RPS16, DOCK4, ZSWIM6, COPA, SBF2, ZBTB20, DNAJC1,
ZNF518A, PAIP2, UBE2E2, DDX10, TTLL6, HSPD1, FZR1, USP8, PDLIM5, LRP6, PDE7B, SGPP1, CDK5RAP2, PHLDB2, ECPAS, ASTN2, PSEN1, ACTN1, INTS6, TMED10, MUC5B, LY6E, WDR12, TAOK1, NHERF1,
ETF1, OLA1, DUSP5, CAPN7, RAB10, WDR41, PATJ, PTK2, CCNY, PARP4, KHDC4, KLHDC10, RAI14, SEC23IP, TNRC6B, SORT1, TMX4, PMM2, ARFGEF1, RNF13, LLGL2, SERINC3, RPLP0, CENPN, PTPN12,
UBE2E1, BCLAF3, KANTR, CHORDC1, ANKRD28, HGD, RPL27A, TRIP4, BNIP2, AGO2, RMND5A, WDR43, TPM4, LARS1, RPS11, KIFC3, KCNT2, TP63, DPY19L4, CD164, RACK1, FNDC3B, UBR5, GTF2IRD1, NUDCD3,
SLC12A2, YY1AP1, RNF138, HSPA8, VPS8, PRDM4, TRPC4AP, TTC39C, NRCAM, ZMYM2, SLC39A11, ZNRF3, NBAS, MTCH2, FHIT, EP300, IGFBP3, GLG1, YWHAZ, VPS13B, RIN2, CNTNAP3, PTGR1, PLPP1, ENO1,
CD63, FBXW7, PDIA3, PTPRA, RNF38, CALD1, SPG11, EHBP1, ERCC1, CCNI, EXOC4, MIA2, PSMD5, CTTN, ZNF281, RAP1B, CASK, SLPI, ASCC3, GMCL1, LGR4, IQGAP2, MYO19, C5, DNAAF9,
MPP3, POLR2A, METTL16, RASAL2, RABEP1, TUBB, MECP2, NR4A2, RAD21, XRCC5, MYO6, FBXO17, PKN1, GGA2, USP36, B4GALT1, ZNF33A, ELL2, RHPN2, TFPI, VDAC2, LRBA, FAM222B, PIAS1, CYP2S1,
TM4SF4, LITAF, TBK1, PDE4D, AP1G1, IGF2BP2, BICC1, GPATCH8, TNPO3, MUC5AC, LDHA, SRPK2, PLEKHA7, NUCB1, SLC22A3, CKS2, ELF2, SMG6, TSC22D1, HMGCS1, NINL, PRKCSH, TBL1X, MAPK6, NRP1,
DSCAML1, N4BP2L2, AGR2, WWP2, THSD7A, ACTR2, ILRUN, SLC36A4, LGALS12, SEL1L3, BMPR2, CANX, DIAPH1, EFTUD2, MAP3K21, ADAM17, GMDS, MTCL1, REST, TBC1D8, COBL, TRAPPC9, SETD5, CLDN2, ST3GAL3,
PEX14, SIK3, MKKS, MAP3K20, TRPM7, SMOX, RAPH1, COL4A4, KRIT1, AKR1B1, RBM39, GRIN2D, CTBP2, CAMKMT, NTRK3, NABP2, RPL18, CPT1A, RNPS1, GPCPD1, HECTD1, STK39, GOLM1, PDE10A, PPP1R9A,
FN1, ZNF609, CD44, SLC7A5, HDAC8, CRLF3, GCC2, ZCCHC10, SNRNP70, CLIP1, THRB, ATP13A3, BBX, LRP12, ZNF638, PDE3A, BICD1, ATP1B1, NCOA6, EZR, CLASP1, SLC38A1, MDN1, EHMT1, RAD23B,
RBM15, GLYR1, YWHAG, CDC42SE2, SMC4, AVEN, ST6GAL2, CACNA1D, CASD1, PIGL, NR2F2, ARF4, FBXL20, RBM6, WAC, TNS4, UBE3C, RPL38, TMCC1, NOP58, NTN4, AUTS2, MAP3K3, PLXNB2, SND1,
PPP6R3, IMMP2L, CHD1, PDZD8, TXNDC11, ARIH1, TACC2, RAB27B, ITSN1, ABCC3, ABHD2, CCDC68, PITPNA, TCF25, MED13L, PKP4, RPL39, FCGBP, IGF2BP1, CBFA2T2, POGZ, MEGF9, PPARG, CHD9, KARS1,
VCL, CTCF, RPS14, WIPF1, FAR1, ARID1B, BRAF, SETDB1, MEF2A, PPFIA1, ATP2B1, ALDH3A2, IREB2, RNF19A, FAM114A1, LSM14A, ANXA4, CALR, DNM1, POU2F1, ITGA6, TPCN1, NR6A1, VCAN, QSER1,
HECW1, ABHD18, FTH1, NCKAP5, CHD7, GRAMD1A, USP34, NLGN4Y, TFCP2, RPL7, CSTPP1, SPIDR, PER2, RPL29, ABCC4, POLE2, PPP6R2, HMBOX1, RPL13A, NFYC, SLC2A13, DGLUCY, KIF13A, HACD2, FRMD3,
MTA3, EIF4G1, TOR1AIP1, SENP1, DOCK9, CLASP2, UBAP1, SLC4A7, PRKAA1, TOM1L2, CDC42BPA, SETD3, EPS8, EEF2, THADA, MPRIP, EGR1, TMC5, ATP8B1, TUT4, LPGAT1, SEC63, IL15, UGGT1, NUFIP2,
ROBO1, SERINC5, CLIP2, MACROD2, RPLP2, DSG2, YWHAQ, DCDC1, PLEKHH2, HNRNPC, HSP90AA1, UTRN, ANXA11, ANP32B, ACYP2, BAIAP2L1, PHF21A, PTCD3, EPHX1, TNRC18, AKR1B10, FNDC3A, PRPF6, COPB1, CKAP5,
GATAD2A, RARRES1, PAN3, RICTOR, RPS7, TP53BP1, LUC7L, PNPT1, NBEAL1, RSU1, ANK3, TNPO2, OSBPL10, SAMD8, NAMPT, CAMK2D, PCSK5, LTBP1, FBXL17, FOSL1, DNMT3A, NFAT5, TENT4B, PARM1, PUM2,
RPN2, STAT3, TMBIM6, GAK, GPRIN3, HSPA5, KDM2A, ANKH, HPS5, ASAP1, MAPK1IP1L, ASH1L, KIAA1958, P3H4, RPS5, FNBP4, TNFRSF10B, ZFX, SEMA3C, SHANK2, SART3, MTHFD1L, ERH, ARHGAP26
